Perturbed factor: Prox1 (DataSet_11_109)
Species: Mus musculus
Database: KnockTF
Method: differential expression after knockdown or knockout of a transcription factor or cofactor; direction is not given

Most changed genes, in the source's order (500):
Eif2s3y, Cym, Mir1931, Fam47e, Ddx3y, Serpina5, Fn3krp, Cubn, Tchh, Slc5a4b, Fgf2, Aox3, Ccnb1ip1, Cylc1, Hspa1a, Serpina3n, Cldn6, Xist, Zdhhc11, Dmbt1, Apoa4, Cyp3a11, Npy2r, Cbln1os, Sult1d1,
Frmpd3, Gm10033, Hoxc8, Slc39a2, Arl13a, Smco1, Triml1, 4930570G19Rik, Silc1, Gem, Scn11a, Ubtfl1, Hrnr, Lefty1, Akr1cl, Ca3, Cdh19, Fbp2, 1700086O06Rik, Tslp, Adamdec1, Tmprss11f, Eras, Gm19990, AA545190,
Tas2r108, Gcg, Vmn1r49, Serpina7, Uty, Ces1d, 4933436I01Rik, Cck, Myf5, Myot, Spink10, Cldn11, 1700003P14Rik, Vgll1, Ereg, Cxcr5, 4930402K13Rik, Erln, Htra4, 4933408J17Rik, Adam7, Zfp42, Pllp, Esrp1, Dydc1,
Cfap144, Ccdc146, Ube2u, Tmem79, Klkb1, Slc22a27, Amph, Dlx5, Prl5a1, 4930429F24Rik, Lgalsl2, Krtap19-9b, BC048671, Clec12b, Frmpd1, 1810010H24Rik, Fscn2, Pabpc5, Pon1, Cfhr2, BC030500, Cnpy1, 4930455C13Rik, Nme8, 2210409D07Rik,
Hpdl, Ppp1r1b, Klk1b3, Myl2, 1700019A02Rik, Mei4, Aldh1a1, 9430069I07Rik, Lhx8, Xdh, Enkur, Kcnk15, Hsh2d, A730056A06Rik, Trim68, 6430562O15Rik, 5830444B04Rik, Ces1c, Negr1, Prss27, Ceacam13, Cldn7, Cldn2, Clic6, Kcng4,
Lrguk, Gm5129, Ugt8a, Prl8a6, Rasef, Gpr101, H2-Ob, Krtap4-2, Cyp2b19, Capza1b, Scnn1b, 4932412D23Rik, Elovl3, Tmc5, Capn13, Krt19, Spmip3, Ctla4, Glp1r, Fbxw19, Ang, Fabp6, Acaa1b, Fez1, Rpgrip1,
Kdm5d, Rab3b, Myo5c, Ahsg, Smpx, Gm12130, Tyms-ps, Prlr, 6330415B21Rik, Pnpla5, Fbxl13, Ap1m2, BB283400, Lrfn4, Zfp108, Mcoln3, Vil1, Gm19395, BC051019, Gpr68, Foxn4, Celsr1, C920021L13Rik, Dnase1l3, Aspdh,
Cmya5, a, B130034C11Rik, Tbc1d21, Defb13, B3gnt6, Defb19, Ano4, Epha6, Il4, Cers3, S100g, Mas1, Mroh9, Rfpl4b, Rgs4, Brsk1, Scn4b, Smtnl1, Fbxw21, Il24, Tinag, Gckr, Amtn, Hpse2,
Cndp1, Cpb1, 3110070M22Rik, Necab1, 4930428O21Rik, Lman1l, Veph1, Ky, Ctsk, Krtap16-3, Iqub, Ifna5, Gm11544, B4galt4, Clec2g, Ces2b, Tmem154, Srsf12, 4930488B22Rik, Cylc2, Rhpn1, Crhbp, Oxgr1, Tm4sf20, C530044C16Rik,
Ntmt2, Slc26a10, Cfap96, Celf5, A930007I19Rik, D630039A03Rik, 6030407O03Rik, Tecta, Slc30a2, G530011O06Rik, 2310005A03Rik, Grik5, Gpc2, Hsf2, 1600023N17Rik, Ttll6, Cttnbp2, Oc90, Avpr1b, Cdh18, En1, Chst5, Aldh8a1, Rax, Fpr-rs4,
Cct6b, Fbxo43, Gprc6a, Cyp2c50, Ugt3a1, 9030612E09Rik, Lce1m, Krtap13-20, Pzp2, Pm20d2, Tlr8, Klhl30, Slc25a34, Nr1i3, Egfem1, Hoxc4, Nek5, Tprg1, Gpr75, Cpz, Accsl, Klf15, Piwil1, Rasgef1c, Mageb3,
3110039M20Rik, Hyal6, Rdh16, Neurl1b, Tshb, Olfml2a, Kcnj14, Tubb3, 9530002B09Rik, D4Ertd617e, Zmynd10, C030013G03Rik, Scube3, Hpcal4, Adamts6, Zfp936, Mapk4, Cts6, Lypd6, Coxfa4l3, Zfp786, Fshr, Vmn1r14, 1700052I22Rik, Fhl3,
Klhl29, Nlrp4a, F13b, Ccin, 2900057B20Rik, 4930552N02Rik, Magea4, Ccdc150, Rag2, AV039307, Cyp2j13, Aldh1a7, Tmprss4, 4930473O22Rik, Zdhhc1, Hoxb5, Frat1, Usp44, Bpifa2, Ldhb, Odam, 4930526L06Rik, Slc13a1, Vstm5, Rhox9,
Cyp2d26, Slc6a14, Tnfsf9, Hrg, Or4e1, Gm11696, Saxo4, 4930554C24Rik, Csrnp1, Dusp21, Dmkn, Hepacam, Mrc2, 0610039K10Rik, Gm11992, Prss54, 0610040F04Rik, Hspa12b, Usp17la, Aqp5, Atoh8, Alox15, Hspb1, Vipr2, 4921536K21Rik,
9430014N10Rik, Grpr, Cldn18, Fcgbp, Strip2, 4930545L23Rik, Nrsn1, A830018L16Rik, Tnfrsf12a, Calcr, 1700020A23Rik, Snta1, Bhlhe23, Nat3, Slc17a3, Rrp12, Tas2r105, Dand5, Miox, Socs1, Bpifa1, Il5ra, Pglyrp2, Ramp3, Ropn1,
F3, Fgf5, Nherf4, Lrrc72, 4930412B13Rik, Cp, 4933411G06Rik, Spo11, Lpo, Cyb5r2, Trpa1, Bspry, Cr2, Crym, Kcnf1, Oas3, Hhipl2, Lama3, Panx2, Hmx2, Pcsk1, Trpv1, Alpk1, Obscn, Rara,
1700128F08Rik, 1700061I17Rik, Mrgpra1, Msx3, Tmem74b, Mogat1, Vmn2r10, Or52b1, Slco1a6, Gng8, Sema3b, Sohlh1, Cngb1, Acsm5, Pax6os1, Rom1, AU021092, Samt4, 4933425B07Rik, Rab9b, Arhgef38, Lrrc23, Colq, Rgs13, Gpr3,
Myoz2, Rassf9, Ubqln3, Krtap15-1, Lipk, Mab21l3, Gldc, Fhl5, Slc34a2, Cnga4, Cmtm1, Gpr6, Siglece, Ghrh, Pou5f2, Gm13483, Barhl2, 2610028E06Rik, Idi2, Rhbdl3, Mbl1, Slc9a2, Pde6a, Rnd2, Slc22a16,
Klhl41, Tecrl, Atp1a4, Tmem178, Grk4, 4931408D14Rik, Efcc1, Zer1, Pmfbp1, Tpo, Cfhr1, 4931431B13Rik, Defa4, Ces2a, Actrt1, Fam110b, Pla2g1b, Abca14, 1700123O21Rik, Skint10, Fam50b, Fam209, Sertad4b, Cyp2s1, C730036E19Rik,
Tdh, Nts, E330012B07Rik, Fcer1a, Gal3st2, Kcnh8, AF067061, Taf7, Gm8369, Eci3, Lrrc36, Bcl11b, Krtap14, Dmrt1, Optc, Slc29a2, Pvalb, Ugt2b38, Pmel, Lrriq4, Usp50, C8b, Slamf8, Obox2, Il13ra2
